Organism: Homo sapiens
Source: Enrichr library LINCS L1000 Chem Pert
Set type: genes differentially expressed after treatment with a drug or compound
Resource: https://clue.io/

Up-regulated or higher (48):
- ABHD4 (abhydrolase domain containing 4, N-acyl phospholipase B)
- ADRB2 (adrenoceptor beta 2)
- ALDH2 (aldehyde dehydrogenase 2 family member)
- ARID4B (AT-rich interaction domain 4B)
- CAP2 (cyclase associated actin cytoskeleton regulatory protein 2)
- CD46 (CD46 molecule)
- CES1 (carboxylesterase 1)
- CHRDL1 (chordin like 1)
- CNN1 (calponin 1)
- DDX42 (DEAD-box helicase 42)
- DMAC2L (distal membrane arm assembly component 2 like)
- DST (dystonin)
- DYNLT3 (dynein light chain Tctex-type 3)
- ELL2 (elongation factor for RNA polymerase II 2)
- FERMT2 (FERM domain containing kindlin 2)
- FHL1 (four and a half LIM domains 1)
- FLRT3 (fibronectin leucine rich transmembrane protein 3)
- FN1 (fibronectin 1)
- GPX3 (glutathione peroxidase 3)
- HACD1 (3-hydroxyacyl-CoA dehydratase 1)
- HSD17B11 (hydroxysteroid 17-beta dehydrogenase 11)
- HSPA1A (heat shock protein family A (Hsp70) member 1A)
- HSPB8 (heat shock protein family B (small) member 8)
- IDS (iduronate 2-sulfatase)
- IL6ST (interleukin 6 cytokine family signal transducer)
- LEPROT (leptin receptor overlapping transcript)
- MAOA (monoamine oxidase A)
- ME1 (malic enzyme 1)
- MIR22HG (MIR22 host gene)
- MYH11 (myosin heavy chain 11)
- NISCH (nischarin)
- PDZD2 (PDZ domain containing 2)
- POLD4 (DNA polymerase delta 4, accessory subunit)
- PPBP (pro-platelet basic protein)
- PTPRG (protein tyrosine phosphatase receptor type G)
- RAPGEF2 (Rap guanine nucleotide exchange factor 2)
- RELN (reelin)
- SCAND1 (SCAN domain containing 1)
- SCARB2 (scavenger receptor class B member 2)
- SELENOP (selenoprotein P)
- SHC1 (SHC adaptor protein 1)
- TGFBR2 (transforming growth factor beta receptor 2)
- TIPARP (TCDD inducible poly(ADP-ribose) polymerase)
- TPP1 (tripeptidyl peptidase 1)
- USP34 (ubiquitin specific peptidase 34)
- YPEL5 (yippee like 5)
- ZNF91 (zinc finger protein 91)
- ZSCAN18 (zinc finger and SCAN domain containing 18)

Down-regulated or lower (77):
BACE2, BIRC5, CALR, CCL2, CCNA2, CCNB2, CD83, CDC45, CDK4, CENPU, CHI3L1, COL1A2, COTL1, CTSH, CTSK, CYP27B1, DCN, DDX3Y, DTL, EHF, EIF4EBP1, EZH2, FABP5, FOSL1, GALNT12,
GINS1, GINS2, GPNMB, H4C3, HOXB7, HSPD1, IGFBP2, IGFBP5, IGL, IPO13, KIF11, LUM, LYZ, MAP4K4, MATN2, MCM3, MCM4, MCM6, METTL1, MGP, MMP12, MREG, MTHFD2, NREP, PACSIN3,
PBK, PCLAF, PCNA, PDGFRA, PDIA4, PDLIM1, PHGDH, PLAUR, PNP, POLE2, PPIC, PYCR1, RFC2, S100A2, SCGB2A1, SDF2L1, SERPINE2, SLC7A5, SRSF7, STMN1, SULF1, TMEM176B, TOP2A, TRIP13, TYMS,
USP1, YKT6

Gene list: LJP009 HCC515 24H-PF-3758309-0.37
